Gene set: Genes Changed In HDACi 9B Treated Vs Untreated Friedreich Ataxia Carrier Blood Cells GSE30933
Species: Mus musculus
Database: Enrichr library HDSigDB Mouse 2021
Study: GSE30933
Set type: gene signatures collected for Huntington's disease research
Resource: https://www.hdinhd.org/

Genes (93):
- Dusp1 (dual specificity phosphatase 1)
- Cldn15 (claudin 15)
- Lmbrd1 (LMBR1 domain containing 1)
- Commd8 (COMM domain containing 8)
- Pole (polymerase (DNA directed), epsilon)
- Tut1 (terminal uridylyl transferase 1, U6 snRNA-specific)
- Ptpn23 (protein tyrosine phosphatase, non-receptor type 23)
- Pnpla7 (patatin-like phospholipase domain containing 7)
- Csnk1a1 (casein kinase 1, alpha 1)
- Son (Son DNA binding protein)
- B4gat1 (beta-1,4-glucuronyltransferase 1)
- Slc33a2 (solute carrier family 33 member 2)
- Srarp (steroid receptor associated and regulated protein)
- Tcea2 (transcription elongation factor A (SII), 2)
- Tesl2 (testin LIM domain protein like 2)
- Psrc1 (proline/serine-rich coiled-coil 1)
- Pidd1 (p53 induced death domain protein 1)
- Tnpo1 (transportin 1)
- Slc25a24 (solute carrier family 25 (mitochondrial carrier, phosphate carrier), member 24)
- Pwwp3a (PWWP domain containing 3A, DNA repair factor)
- Ap3s1 (adaptor-related protein complex 3, sigma 1 subunit)
- C1qtnf6 (C1q and tumor necrosis factor related protein 6)
- Lypla1 (lysophospholipase 1)
- Tmem234 (transmembrane protein 234)
- Tnk2 (tyrosine kinase, non-receptor, 2)
- Aspscr1 (ASPSCR1 tether for SLC2A4, UBX domain containing)
- Exoc7 (exocyst complex component 7)
- Mdfic (MyoD family inhibitor domain containing)
- Casp8 (caspase 8)
- Arhgap33 (Rho GTPase activating protein 33)
- P3h1 (prolyl 3-hydroxylase 1)
- Tysnd1 (trypsin domain containing 1)
- Csad (cysteine sulfinic acid decarboxylase)
- Crlf3 (cytokine receptor-like factor 3)
- Vasp (vasodilator-stimulated phosphoprotein)
- Tubg2 (tubulin, gamma 2)
- Rassf7 (Ras association (RalGDS/AF-6) domain family (N-terminal) member 7)
- Zmynd10 (zinc finger, MYND domain containing 10)
- Faap100 (Fanconi anemia core complex associated protein 100)
- Fam3a (FAM3 metabolism regulating signaling molecule A)
- Gnrh1 (gonadotropin releasing hormone 1)
- Gabpa (GA repeat binding protein, alpha)
- Zbtb48 (zinc finger and BTB domain containing 48)
- Slc25a40 (solute carrier family 25, member 40)
- Dck (deoxycytidine kinase)
- Celf6 (CUGBP, Elav-like family member 6)
- Dmwd (dystrophia myotonica-containing WD repeat motif)
- Plekhf2 (pleckstrin homology and FYVE domain containing 2)
- Ppp2r5d (protein phosphatase 2, regulatory subunit B', delta)
- Tmem175 (transmembrane protein 175)
- Duoxa1 (dual oxidase maturation factor 1)
- Map4 (microtubule-associated protein 4)
- Mbd6 (methyl-CpG binding domain protein 6)
- Ddx3y (DEAD box helicase 3, Y-linked)
- Spin1 (spindlin 1)
- Pomt1 (protein-O-mannosyltransferase 1)
- Rab5c (RAB5C, member RAS oncogene family)
- Cmtr2 (cap methyltransferase 2)
- Ipo7 (importin 7)
- Kmt5c (lysine methyltransferase 5C)
- Itpr1 (inositol 1,4,5-trisphosphate receptor 1)
- Lrsam1 (leucine rich repeat and sterile alpha motif containing 1)
- Hif1a (hypoxia inducible factor 1, alpha subunit)
- Lrch4 (leucine-rich repeats and calponin homology (CH) domain containing 4)
- Lztr1 (leucine-zipper-like transcriptional regulator, 1)
- Mob1b (MOB kinase activator 1B)
- Zfx (zinc finger protein X-linked)
- Arfgap1 (ARF GTPase activating protein 1)
- Rnf123 (ring finger protein 123)
- Ufm1 (ubiquitin-fold modifier 1)
- Tagln2 (transgelin 2)
- Otud5 (OTU domain containing 5)
- Pigq (phosphatidylinositol glycan anchor biosynthesis, class Q)
- Atp2c1 (ATPase, Ca++-sequestering)
- Dnajb2 (DnaJ heat shock protein family (Hsp40) member B2)
- Cox19 (cytochrome c oxidase assembly protein 19)
- Flad1 (flavin adenine dinucleotide synthetase 1)
- E4f1 (E4F transcription factor 1)
- Sars2 (seryl-aminoacyl-tRNA synthetase 2)
- Lsp1 (lymphocyte specific 1)
- Cnih1 (cornichon family AMPA receptor auxiliary protein 1)
- Stx1a (syntaxin 1A (brain))
- Klhl22 (kelch-like 22)
- Gatad2b (GATA zinc finger domain containing 2B)
- Stxbp3 (syntaxin binding protein 3)
- Map4k1 (mitogen-activated protein kinase kinase kinase kinase 1)
- Spsb3 (splA/ryanodine receptor domain and SOCS box containing 3)
- Samsn1 (SAM domain, SH3 domain and nuclear localization signals, 1)
- Dcun1d1 (defective in cullin neddylation 1 domain containing 1)
- Ddx3x (DEAD box helicase 3, X-linked)
- Mapk1 (mitogen-activated protein kinase 1)
- Morc3 (microrchidia 3)
- Zgpat (zinc finger, CCCH-type with G patch domain)
